Organism: Homo sapiens
Source: Enrichr library LINCS L1000 Chem Pert
Set type: genes differentially expressed after treatment with a drug or compound
Resource: https://clue.io/

Up-regulated or higher (26):
ADGRE5, NTRK2, EAF2, CRIPT, DNAL4, NAXD, CNOT6, RPL39L, CDK2, B4GALT7, ICAM1, H4C4, ATP5PD, CCNA1, DDR2, DYRK1B, DSG2, GABRA4, AMOT, CACYBP, CAND1, BBS4, UTP25, BABAM2, NRF1,
BMP3

Down-regulated or lower (27):
TJAP1, NPR2, PHKA1, FAM234B, PRKX, RETREG2, CACNA1G, P2RY13, ECEL1, CEP57, IPO9, CPD, ANK2, CDK10, CDC42, MTCL1, LDB3, PUS7L, TBC1D1, RC3H2, PTMA, MOG, OR2W1, SNX11, GNL2,
BEST2, ITGA2B

Gene list: CPC014 SKB 24H-s1260-10.0
